# CRCGN010_HEPG2_24H:N05

Organism: Homo sapiens
Source: Harmonizome dataset Carcinogenome Chemical Perturbation Carcinogenicity Signatures
Set type: small molecule perturbation
Association: gene-small molecule perturbation associations by differential expression of gene following small molecule perturbation
Measurement: gene expression by L1000 assay

dimethylnitrosamine 2.49 um perturbation at 24 h in HEPG2 (Carcinogenome)

Increased expression (28):
GSTZ1, PRR15L, ADGRE5, MCOLN1, E2F2, CXCL2, C2CD2, PPP1R13B, DYNLT3, INPP4B, NR3C1, MAMLD1, CHMP6, CCL2, EPHB2, LCN2, MAP7, PLCB3, PEX11A, PHKG2, DNAJB2, CCNH, MAD2L1BP, DEFA6, LPAR2,
PLOD3, REG1A, PPIC

Decreased expression (32):
OXA1L, PCCB, PPP2R5E, ITFG1, DERA, NUP85, SLC35F2, UBE3C, GNAS, NT5DC2, ACOT9, HERPUD1, CHMP4B, CDC20, VAT1, YME1L1, ZMIZ1, ZNF586, DDX3Y, NAT9, ARID5B, ERC2, UGDH, LOC124907782, SNX11,
NRIP1, MAP4K4, HMGCS1, CS, CDR2L, PEG10, TLR4
